CPC006 MCF7 24H-purmorphamine-44.4
Homo sapiens, Enrichr library LINCS L1000 Chem Pert

Set type: genes differentially expressed after treatment with a drug or compound
Resource: https://clue.io/

Up-regulated or higher (18):
- INPP4A (inositol polyphosphate-4-phosphatase type I A)
- CHD8 (chromodomain helicase DNA binding protein 8)
- ANXA2P1 (annexin A2 pseudogene 1)
- CAPN10 (calpain 10)
- HEMK1 (HemK methyltransferase 1, mitochondrial release factors N(5)-glutamine)
- BRCA2 (BRCA2 DNA repair associated)
- CRB1 (crumbs cell polarity complex component 1)
- ASPN (asporin)
- APEH (acylaminoacyl-peptide hydrolase)
- WNT7A (Wnt family member 7A)
- WSB2 (WD repeat and SOCS box containing 2)
- PKLR (pyruvate kinase L/R)
- LAX1 (lymphocyte transmembrane adaptor 1)
- EPS8 (EGFR pathway substrate 8, signaling adaptor)
- MARCKS (myristoylated alanine rich protein kinase C substrate)
- GPR22 (G protein-coupled receptor 22)
- ADH5 (alcohol dehydrogenase 5 (class III), chi polypeptide)
- B4GALT1 (beta-1,4-galactosyltransferase 1)

Down-regulated or lower (13):
- AHCYL2 (adenosylhomocysteinase like 2)
- ANKRD36BP2 (ankyrin repeat domain 36B pseudogene 2)
- ARHGAP28 (Rho GTPase activating protein 28)
- BZW1 (basic leucine zipper and W2 domains 1)
- CA12 (carbonic anhydrase 12)
- CBFA2T2 (CBFA2/RUNX1 partner transcriptional co-repressor 2)
- CMA1 (chymase 1)
- DLGAP4 (DLG associated protein 4)
- GOLGB1 (golgin B1)
- LDAH (lipid droplet associated hydrolase)
- NAXD (NAD(P)HX dehydratase)
- NRG1 (neuregulin 1)
- WASHC3 (WASH complex subunit 3)
